Organism: Homo sapiens
Source: Harmonizome dataset Tahoe Therapeutics Tahoe 100M Perturbation Atlas
Set type: drug perturbation
Association: gene-drug perturbation associations by differential expression of gene following drug perturbation
Measurement: gene expression by RNA-seq

Increased expression (100):
EXT1 GAPDH AKAP12 TRIO NDRG1 B2M VEGFA HIVEP2 ATP2B1 COPA STC2 CXCL8 ZSWIM6 SMAD3 RAI14 TBC1D8 APLP2 P4HA1 AKAP9 NRIP1 CRIM1 NR3C1 HERC4 RNF145 MAP4K4
ENO2 TXNIP RICTOR HSP90AB1 MT2A PTK2 TTC3 DOCK5 ABL2 MBNL1 MAP4K3 RBPJ GRB10 P4HB MGAT5 SKAP2 NPAS2 AKAP13 CD109 ZC3H12C GBE1 SEC23A HILPDA HIPK2 PLOD2
FNDC3A PPFIBP1 TPR ESYT2 SUCO EFNA5 FTL PDLIM5 PLEKHA5 DST PALLD ERO1A KMT2E RASAL2 EPS8 VEGFC MYOF GOLGA4 KTN1 SPAG9 PABPC1 ZCCHC7 GPC6 PHLDA1 BIRC6
CD55 PPP1R15A ASAP1 ASCC3 LHFPL2 LTBP1 TIPARP TXNRD1 ZFP36L1 RBPMS ZNF638 SPTBN1 KCNMA1 NFAT5 HELZ PARD3 KDM2A GOLGB1 FNDC3B VCL FAM13A NRP1 FLNB NTN4 FTH1

Decreased expression (100):
PTGS2, FN1, NRG1, SQSTM1, ABCA1, HSPA5, TPT1, NAMPT, CYP1B1, HLA-B, STAT1, ETV1, HIF1A, POLR2A, DDX5, KLHL5, SLC5A3, OSMR, RPS24, TGFA, ARF1, SCD, HNRNPA2B1, NPC1, RPL35A,
RPL9, ACSL3, LRRC23, ACSL4, LRMDA, HNRNPH1, ARL6IP1, CANX, IRF2BP2, MKI67, IFI16, ASPM, S100A6, RPL26, IRAK3, FOXP1, ITGA3, FAM20C, PTMA, PELO, DNAH5, ADAR, LOC112694756, NAP1L1, CDCP1,
CENPF, SMIM14, MMP13, RAD21, B4GALT5, RPLP0, CD63, RPH3AL, IGF2R, RPL34, AHNAK, RPL12, EWSR1, SYT1, CRK, SLC16A3, TAS2R14, ZNF217, CTSD, HMGB1, RPS27A, DNAJA1, YWHAE, KCNQ5, UBB,
RPL38, ZMYND8, SEMA4B, H3-3B, CFB, RBMS3, RPL4, ZBTB20, CAB39, RPL31, GNAS, GNS, TENM4, TGFBR2, EIF1, RPL30, AP2B1, ZFR, SPRED1, ITGA2, BZW1, SEMA4A, RPS28, HNRNPAB, HNRNPK

Gene list: Clotrimazole_SW 900
Clotrimazole perturbation in SW 900 cell line (Tahoe Therapeutics)
